# ATP6V0E2

Organism: Homo sapiens
Source: CM4AI KOLF21J CRISPRi Gene Perturbation Atlas, Harmonizome

Up-regulated genes (282):
UPF1, BCAS1, PLA2G4E, TMEM272, GOLGA8T, PTGS2, TRIM5, BTNL9, GTF3A, ANGPT1, HCRT, GPRC5D, WDR64, PCDHGA4, LOC122526780, OR10A2, FHOD3, CEP72, MMP20, ATAT1, TEX101, SMCO1, C1orf105, IL4I1, LANCL3,
RNF183, AGBL4, GATA4, FBXO39, SAPCD1, TEX19, ARL13A, CHIT1, ZNF831, VSIG10L, GJB3, PTGER4, GALNTL5, BCO1, PGM5, CPO, ATP5MF, SLC10A6, PRR13, REC114, HIC1, ABCC9, OXT, DCBLD1, NLRP9,
CORO6, SLX1A, EZHIP, PACRG, SCGB1A1, FOXD1, CFAP119, RBM46, TGM7, SBSPON, APOC2, TMEM217, LRFN5, TMEM40, C17orf107, MUC20, EXO1, ADGRF3, C4BPA, TFAP2A, SNTN, ZNF436, VWC2L, AKR1C2, GPR155,
A4GALT, CCDC83, BPNT2, PLCH1, FXYD3, MYH15, C17orf114, VEGFD, HRG, FOXJ1, MOGS, SH3TC2, CD160, IGFBP1, RTN4RL1, SMLR1, IFIT1, PLXNB1, LRRC55, CLEC7A, H4C1, MIP, GFRA3, WSCD1, DCLK3,
WDR97, SLC46A3, MFN1, FAM13B, OVOL3, CDK5RAP2, PKP1, PIWIL3, EPS8L3, ABHD1, GATA1, SCNN1B, SLC46A2, CCDC198, RAB27B, FAM124A, KRT27, PDF, SCT, SHC4, C11orf91, LURAP1L, RPA4, PECAM1, TBC1D5,
NUFIP2, MAGI2, CROT, OTUD6A, B3GALT2, PDK4, IL21R, ALDH3B1, CRPPA, LOXHD1, SLC25A44, SLC25A45, GOLGA8R, STX3, ANGPTL4, EXOC5, H4C12, TMPRSS6, IZUMO3, PDCD7, TSGA13, MFSD6L, RABL6, ALDH3B2, CFAP184,
IGSF3, NKX6-1, EBF3, SP100, COPZ2, PLCZ1, PRRG2, ST6GALNAC2, PRKAR1B, ITIH2, RORC, SLC22A11, CXorf58, TLR6, PLEKHA4, GID4, KCNJ2, GZMM, PCDHB9, GABRR2, SLC11A1, OR56B2, TREML2, UMOD, TMEM212,
SCN7A, RIMS3, MAP2K7, TBX15, AGXT2, CYLC1, SH2D3A, SLC26A3, AHRR, FMR1, DOK7, FAIM2, NIPAL2, SOST, HTRA4, DEFB1, TIMM29, RAB36, EPCIP, KLF8, PROZ, HSD3B7, KCND3, SAA1, ASB17,
PITX2, ROM1, COL6A5, ACAD11, MEA1, MIEN1, TBC1D3L, PARVG, KLK11, KRT86, RGS3, BARX2, SYT13, MAP1LC3B2, TRAP1, DMP1, MYO1A, DEFB109B, HTD2, NCBP2AS2, CLCNKB, CPHXL2, CEMIP, MAGIX, ITGA8,
PCDHGB4, PPEF1, PLA2G10, CS, LOC122319696, PDE10A, NAF1, BRCC3, PHYHIPL, SLFN11, POP1, C15orf62, FBP1, MKI67, KY, ERMN, MFAP5, CFAP276, LBX2, PTK6, P2RY13, LRRC70, FADS6, DGAT2L6, GEMIN7,
SLC25A34, GIMAP4, GSTT2, TNN, PFN4, LOC114841035, RNF157, ARHGAP23, IRX5, GPR34, RHD, C7orf57, IGF1R, ORAI3, IMPG1, NPNT, TLDC2, MTMR2, RXFP2, H4C9, REP15, IL11, THOC5, TNR, DPP6,
ENPP6, FZD6, ADAM8, BRDT, ITGAE, CIAO2B, PRB1
